LJP009 HA1E 24H-JNJ-38877605-10
Homo sapiens, Enrichr library LINCS L1000 Chem Pert

Set type: genes differentially expressed after treatment with a drug or compound
Resource: https://clue.io/

Up-regulated or higher (34):
- ADD3 (adducin 3)
- ALDH5A1 (aldehyde dehydrogenase 5 family member A1)
- ANKRD36B (ankyrin repeat domain 36B)
- ANOS1 (anosmin 1)
- BIK (BCL2 interacting killer)
- CASP10 (caspase 10)
- CCND2 (cyclin D2)
- CD9 (CD9 molecule)
- CEACAM6 (CEA cell adhesion molecule 6)
- CLDN3 (claudin 3)
- CRELD2 (CRELD disulfide isomerase 2)
- JCHAIN (joining chain of multimeric IgA and IgM)
- KLF10 (KLF transcription factor 10)
- KRT18 (keratin 18)
- KRT19 (keratin 19)
- MAPKAPK3 (MAPK activated protein kinase 3)
- MICAL2 (microtubule associated monooxygenase, calponin and LIM domain containing 2)
- MYB (MYB proto-oncogene, transcription factor)
- MYBPC1 (myosin binding protein C1)
- MYO5C (myosin VC)
- N4BP2L2 (NEDD4 binding protein 2 like 2)
- NEB (nebulin)
- NTRK2 (neurotrophic receptor tyrosine kinase 2)
- PEX11A (peroxisomal biogenesis factor 11 alpha)
- PHKA1 (phosphorylase kinase regulatory subunit alpha 1)
- PIP5K1B (phosphatidylinositol-4-phosphate 5-kinase type 1 beta)
- PPBP (pro-platelet basic protein)
- SFTPB (surfactant protein B)
- SOCS2 (suppressor of cytokine signaling 2)
- SORL1 (sortilin related receptor 1)
- SPINT2 (serine peptidase inhibitor, Kunitz type 2)
- SULT1A1 (sulfotransferase family 1A member 1)
- TARP (TCR gamma alternate reading frame protein)
- TSPAN13 (tetraspanin 13)

Down-regulated or lower (38):
- ADAMTS1 (ADAM metallopeptidase with thrombospondin type 1 motif 1)
- SERPINB3 (serpin family B member 3)
- COL18A1 (collagen type XVIII alpha 1 chain)
- PXMP2 (peroxisomal membrane protein 2)
- CLU (clusterin)
- ALDH1A3 (aldehyde dehydrogenase 1 family member A3)
- MMP12 (matrix metallopeptidase 12)
- EPHA3 (EPH receptor A3)
- ZIC1 (Zic family zinc finger 1)
- PDHX (pyruvate dehydrogenase complex component X)
- C3 (complement C3)
- PLAT (plasminogen activator, tissue type)
- GATA3 (GATA binding protein 3)
- FGG (fibrinogen gamma chain)
- ANXA5 (annexin A5)
- ITGA4 (integrin subunit alpha 4)
- LY6D (lymphocyte antigen 6 family member D)
- APOC2 (apolipoprotein C2)
- ALOX5AP (arachidonate 5-lipoxygenase activating protein)
- TUBB2A (tubulin beta 2A class IIa)
- PTN (pleiotrophin)
- BPHL (biphenyl hydrolase like)
- DEFB1 (defensin beta 1)
- SPON2 (spondin 2)
- FABP5 (fatty acid binding protein 5)
- EMX2 (empty spiracles homeobox 2)
- ITM2A (integral membrane protein 2A)
- COCH (cochlin)
- LCP2 (lymphocyte cytosolic protein 2)
- PACSIN3 (protein kinase C and casein kinase substrate in neurons 3)
- PLPP3 (phospholipid phosphatase 3)
- PCK1 (phosphoenolpyruvate carboxykinase 1)
- GULP1 (GULP PTB domain containing engulfment adaptor 1)
- MAP1B (microtubule associated protein 1B)
- ACKR3 (atypical chemokine receptor 3)
- RARRES1 (retinoic acid receptor responder 1)
- AKR1B1 (aldo-keto reductase family 1 member B)
- S100A7 (S100 calcium binding protein A7)
